Organism: Homo sapiens
Source: Harmonizome dataset LINCS L1000 CMAP Chemical Perturbation Consensus Signatures
Set type: small molecule perturbation
Association: gene-small molecule associations by differential expression of gene following small molecule perturbation
Measurement: gene expression by L1000 assay

Increased expression (5):
- MINDY1 (MINDY lysine 48 deubiquitinase 1)
- GLUD1 (glutamate dehydrogenase 1)
- CCNL2 (cyclin L2)
- RAB17 (RAB17, member RAS oncogene family)
- ARF4 (ARF GTPase 4)

Decreased expression (8):
- HSPA8 (heat shock protein family A (Hsp70) member 8)
- POP1 (POP1 ribonuclease P/MRP subunit)
- METTL13 (methyltransferase 13, eEF1A N-terminus and K55)
- DOLK (dolichol kinase)
- TBP (TATA-box binding protein)
- SNX11 (sorting nexin 11)
- MTHFSD (methenyltetrahydrofolate synthetase domain containing)
- RAB3GAP2 (RAB3 GTPase activating non-catalytic protein subunit 2)

Gene set: MW-STK33-23
